Organism: Homo sapiens
Source: Enrichr library LINCS L1000 Chem Pert Consensus Sigs
Set type: genes differentially expressed after treatment with a drug or compound
Resource: https://maayanlab.cloud/sigcom-lincs/#/Download

Up-regulated or higher (248):
ABAT, ABCC5, ACKR3, ADCY2, ADD3, ADGRG6, ADH5, AFP, AGPAT1, AGTPBP1, AKR1B10, AKR1C1, AKR1C2, AKR1C3, ALOX5, ANK2, AOC1, AP2M1, APOLD1, AQP3, ARPP19, ASPH, ATP1A2, BDH2, BMP2,
BNIP3L, CASP2, CCNG1, CD55, CD74, CDH1, CDK2AP1, CES2, CHPT1, CLCA1, CLEC3B, CLTC, CNPY3, COL21A1, COL6A1, COL6A2, CPA3, CPE, CPS1, CRISPLD2, CRLF1, CTSE, CTSK, CX3CR1, CXADR,
CXCL1, CXCL12, CXCL3, CXCL5, CXCL8, CYBA, CYCS, DAAM2, DACH1, DDIT4, DDX3Y, DEFA5, DEFA6, DHRS2, DMBT1, DNAJB6, DOK5, DUOX2, DYNC1LI2, ECM1, EDNRB, EIF1AY, EMP2, ENPP4, EPHX1,
FABP1, FABP4, FABP5, FAM107A, FAM171A1, FARP1, FBLN1, FBLN2, FBLN5, FBXO2, FCGBP, FGF2, FGFR1, FGFR3, FHL1, FKBP11, FOXF2, FRZB, GEM, GLUD2, GNAS, GPC3, GPC4, GPM6B, HEPH,
HGF, HIGD1A, HMG20B, HMOX1, HSBP1, IFI44, IFI44L, IFI6, IFIT1, IGF1R, IGFBP5, IL17RB, IL33, IL6, INAVA, ITM2C, JCHAIN, JUND, KBTBD11, KCNJ15, KCNJ16, KDM5D, KLF4, KRT19, KRT20,
KRT8, L1TD1, LAPTM4A, LEFTY1, LGALS3BP, LGALS4, LGR5, LRP4, LRRC32, LSR, MAMLD1, MAN1A1, MAOA, MAPKAPK5, MARCKS, MCUR1, MFAP4, MMP3, MN1, MOXD1, MUC2, MUC5B, MX2, MYH11, NEBL,
NPAS2, NQO1, NTS, OLFM4, OLFML3, OXA1L, PABPC3, PCBP1, PCNA, PCSK1, PCSK1N, PDIA6, PDZRN3, PGAM1, PIGR, PIP4K2A, PLAC8, PLAT, PLEKHB1, PLIN2, PLLP, PLPP3, PNMA2, PPARGC1A, PPIF,
PRDX2, PRKACB, PRUNE2, PSCA, PTP4A1, PTPRD, PTX3, RAP2A, REG1A, REG1B, REG3A, RHOB, RNF167, RNF44, RPS27L, RPS4Y1, S100P, S1PR1, SALL1, SARAF, SCD, SCNN1A, SCUBE2, SELENOP, SERPINA1,
SIK1, SLC14A1, SLC19A2, SLC2A10, SLC39A4, SLC6A8, SLIT3, SMAD7, SOBP, SPARC, SPINK1, SPINK4, SPOCK1, SPOCK2, SPON1, SPRY2, SPRY4, SRC, SRPX, SST, TAC1, TAX1BP3, TCN1, TFF1, TFF3,
TGFBI, TGFBR3, THBD, TIAM1, TIMP3, TLR4, TMEM47, TNC, TNFRSF11B, TOB1, TPD52, TPSAB1, TSPAN13, TSPAN3, TSPAN7, TXNDC9, UGT2A3, VCAN, VGF, WIPI1, YWHAZ, ZNF423, ZSCAN18

Down-regulated or lower (246):
ABCG1, ACP2, ADAT1, ALCAM, ALOX15B, ANGPT1, ANO1, ANXA3, APOC1, ARHGAP25, ARHGAP29, ARHGDIB, ARL4A, ATF7IP, AZGP1, BICD1, BIK, C1QA, C1QB, CAPN7, CAV1, CAV2, CAVIN1, CCDC86, CD14,
CD163, CD52, CD58, CD84, CDS1, CEBPA, CES1, CFB, CFH, CHI3L1, CHIT1, CHODL, CHTOP, CLDN1, CLEC11A, CLPB, CNOT4, COBL, COL4A5, COL5A2, COLEC11, CPM, CRYBG1, CSTA, CTPS1,
CTSS, CWH43, CXCL10, CXCL11, CXCL13, CXCL9, DCAF10, DCTN3, DEGS1, DEPP1, DMD, DMXL2, DNAJA3, DNAJC7, DPYD, DYNC1LI1, EDNRA, EEF1AKMT3, EFNA1, ELMO1, EMP3, ENC1, ERAP2, ESR1, FAM3C,
FBXL2, FBXO28, FILIP1L, FJX1, FLRT3, FOXD1, FOXO1, FRMD4B, FRY, FSD1, FUT1, GALNT7, GATA3, GBP1, GBP2, GLCE, GNAI1, GPR37, GPR87, GSAP, GSTP1, GTPBP8, HOPX, HOXB2, HOXB6,
HOXC6, HPS5, HSD11B1, HSD17B6, HSPA4L, HSPA8, ID2, IER2, IGF2BP3, IGFBP2, IL18, ILK, INTS7, IRF1, ITGB2, ITPR1, JUNB, KDM5A, KIF14, KIF20A, KLK10, KLK5, KLK6, KLK7, KLK8,
KMO, KPNB1, KRT14, LCP1, LIMS1, LMO4, LPL, LTF, LY75, MCM2, MED6, MEIS1, MMP12, MMP7, MMP9, MPZL2, MRTO4, MSL2, MTPAP, MYB, NCAPD3, NCF2, NDP, NEFH, NEFM,
NELL2, NFE2, NID2, NME6, NMI, NMU, NNMT, NOC3L, NR1H3, NRN1, NT5E, NUPR1, NVL, NXT2, OAZ3, OPN3, ORC5, PCSK6, PDE8B, PDGFC, PDZD2, PIEZO2, PIN1, PKP2, PLA2G2D,
PLA2G7, PLAU, PLEK, PLEKHF2, POLR2I, PPFIBP1, PRPH, PRSS21, PSMD3, PSMD5, PSMD8, PSTPIP2, PTPN7, PYROXD1, RAC2, RAF1, RBM48, REEP1, RESF1, RPP38, S100A8, S100A9, SCEL, SCGB2A1, SCYL3,
SERPINH1, SFRP4, SINHCAF, SKAP1, SLAMF8, SLC16A1, SLC1A3, SLC25A12, SLC31A2, SLPI, SMAD1, SNRK, SOCS1, SPATS2, SPINK2, SSBP2, STAR, STEAP3, SYT1, SYT17, TARP, TBL2, TCF4, TCTA, TDO2,
TEX10, TFCP2, TFEC, TIMM22, TMC5, TNFSF4, TNS3, TRIM16, TSEN2, TSPAN5, TWIST1, UPF2, VSNL1, WDR7, WT1, ZBED2, ZNF146, ZNF512B, ZNF573, ZNF593, ZSCAN31

Gene list: Syrosingopine
